LJP006 PC3 24H-dasatinib-1.11
Homo sapiens, Enrichr library LINCS L1000 Chem Pert

Set type: genes differentially expressed after treatment with a drug or compound
Resource: https://clue.io/

Up-regulated or higher (72):
- ABCA8 (ATP binding cassette subfamily A member 8)
- AGR2 (anterior gradient 2, protein disulphide isomerase family member)
- ANGPT1 (angiopoietin 1)
- ANK3 (ankyrin 3)
- AREG (amphiregulin)
- ATP9A (ATPase phospholipid transporting 9A)
- BASP1 (brain abundant membrane attached signal protein 1)
- BCL6 (BCL6 transcription repressor)
- C5 (complement C5)
- CAPN1 (calpain 1)
- CEBPB (CCAAT enhancer binding protein beta)
- CHAC1 (ChaC glutathione specific gamma-glutamylcyclotransferase 1)
- CHI3L1 (chitinase 3 like 1)
- CITED2 (Cbp/p300 interacting transactivator with ED-rich tail 2)
- CST3 (cystatin C)
- CXCL12 (C-X-C motif chemokine ligand 12)
- DEPTOR (DEP domain containing MTOR interacting protein)
- DPP4 (dipeptidyl peptidase 4)
- DSP (desmoplakin)
- DUSP4 (dual specificity phosphatase 4)
- DYNLT3 (dynein light chain Tctex-type 3)
- ETV1 (ETS variant transcription factor 1)
- FEZ2 (fasciculation and elongation protein zeta 2)
- FOXA1 (forkhead box A1)
- FXYD3 (FXYD domain containing ion transport regulator 3)
- FZD7 (frizzled class receptor 7)
- GLRX (glutaredoxin)
- GSN (gelsolin)
- HNMT (histamine N-methyltransferase)
- HPGD (15-hydroxyprostaglandin dehydrogenase)
- LGALS3 (galectin 3)
- LGALS3BP (galectin 3 binding protein)
- LPIN1 (lipin 1)
- LTBP3 (latent transforming growth factor beta binding protein 3)
- MAN2B1 (mannosidase alpha class 2B member 1)
- MAP7 (microtubule associated protein 7)
- MEIS1 (Meis homeobox 1)
- MLPH (melanophilin)
- MYO6 (myosin VI)
- NDRG1 (N-myc downstream regulated 1)
- NEAT1 (nuclear paraspeckle assembly transcript 1)
- NR1H3 (nuclear receptor subfamily 1 group H member 3)
- OBSL1 (obscurin like cytoskeletal adaptor 1)
- OGT (O-linked N-acetylglucosamine (GlcNAc) transferase)
- PCMTD2 (protein-L-isoaspartate (D-aspartate) O-methyltransferase domain containing 2)
- PDGFRA (platelet derived growth factor receptor alpha)
- PDLIM1 (PDZ and LIM domain 1)
- PER2 (period circadian regulator 2)
- PPL (periplakin)
- RAB13 (RAB13, member RAS oncogene family)
- SELENOP (selenoprotein P)
- SERPINB1 (serpin family B member 1)
- SERPINB5 (serpin family B member 5)
- SESN1 (sestrin 1)
- SFRP1 (secreted frizzled related protein 1)
- SLC1A1 (solute carrier family 1 member 1)
- SMPDL3A (sphingomyelin phosphodiesterase acid like 3A)
- SPATA20 (spermatogenesis associated 20)
- SRSF5 (serine and arginine rich splicing factor 5)
- SYNM (synemin)
- TARP (TCR gamma alternate reading frame protein)
- TFAP2C (transcription factor AP-2 gamma)
- TFF1 (trefoil factor 1)
- TFPI (tissue factor pathway inhibitor)
- TM4SF1 (transmembrane 4 L six family member 1)
- TNS3 (tensin 3)
- TRIB1 (tribbles pseudokinase 1)
- TRIB2 (tribbles pseudokinase 2)
- TRIM2 (tripartite motif containing 2)
- TRIM29 (tripartite motif containing 29)
- TSC22D1 (TSC22 domain family member 1)
- TSPAN8 (tetraspanin 8)

Down-regulated or lower (60):
AEBP1, AKAP12, BGN, BTG3, CCDC86, CCL20, CCP110, CDH2, CDKN1A, CNN3, CTNNAL1, CXCL1, CXCL8, DHRS2, EIF5, EMX2, ETS1, EZR, FGFR3, FKBP1B, GCLM, H2AZ2, HBB, HDGFL3, HMOX1,
ICAM2, ID3, IGFBP3, INPP4B, MAL, MLLT11, MT1M, MX1, MYH10, PEG10, PKIA, PLAT, PLIN2, PLK2, PPP1R16B, PSPH, RAI2, RBP1, RRAS2, S100A2, SEC61G, SERPINA5, SERPINE1, SNAP25, SPON1,
SPP1, SYT1, TGFA, TGFBI, THBS1, TUBB2A, TUBB6, UCHL1, UCP2, UGCG
